# GPR148 knockdown 96h HA1E

Organism: Homo sapiens
Source: Enrichr library L1000 Kinase and GPCR Perturbations
Set type: genes differentially expressed after knockdown, knockout, mutation or overexpression of the named gene
Resource: https://clue.io/

Up-regulated or higher (300):
ABCD4 ACTR8 ADAM29 ADAM30 ADGRV1 AFAP1 AGGF1 AIM2 ANKMY1 APC APC2 APOBEC1 APOBEC3G ARHGAP28 ATG2A ATG4B ATP5PO ATP8A1 B3GALT5 BCAN BIN3-IT1 BNC1 BNIP2 BRAF C10orf95
C1GALT1C1 C2orf42 C2orf72 CACNA1H CAPN11 CASP2 CASS4 CBY1 CCDC28B CCDC51 CCNB1 CD180 CDADC1 CDC16 CDKL3 CDON CEBPG CENPC CEP41 CES1 CFAP44 CHD8 CHRNA10 CHRNB2 CLK3
CPLANE1 CREB3L1 CRYBA4 CSNK1D CSNK2A2 CTAGE1 CTC1 CTNND2 CYB561 CYLC1 CYRIB CYSLTR1 DAPK1 DBP DHX40 DKFZP434C153 DNAAF2 DRAM1 DUSP21 EEF1B2 EEF1G EIF3A EMC7 EMX1 EPHA3
ERBB3 ERC1 ERI3 ERVMER34-1 ESRRA EZR F2RL3 FAM149B1 FAM182B FANCE FARSA FERRY3 FLT1 FMO5 FOS FRAS1 FUBP3 GAPDH GEMIN6 GJA8 GLUL GPATCH2 GREM2 GRK1 GTF3C3
HARS2 HCG4B HECTD4 HEY2 HP HSD3B1 HUWE1 IFT56 IL9R INTS11 KAT6B KCNA10 KCNA4 KIF25-AS1 KIR2DL4 KLF17P1 KLHL9 KRT12 KRT9 KXD1 LARP4B LARP7 LCOR LCP1 LGMN
LINC00474 LMNB1 LOC100287387 LPCAT3 LPCAT4 LRIF1 LRRC23 LRRTM4 LY6G5C MAGEB4 MAPK8IP3 MAPKAPK5-AS1 MC1R MECP2 MED4 MEP1A MGMT MIER2 MIR9-1HG MKRN7P MRFAP1L1 MRPL18 MRPS18B MTAP MTFR1
MTNR1A MTO1 MYG1 MYH7B MYO19 NAA40 NAB2 NCOA3 NCR2 NFATC4 NGDN NGRN NOC4L NPVF NR0B2 NR1H3 NR2C2 NTF3 NUP54 NXF2 NYX OGA ONECUT2 OR2B6 OR7A17
OXSM P2RY10 PAPOLG PARP16 PAX3 PAX5 PDHA2 PHLPP1 PHOX2B PIBF1 PKDREJ PKN2 POLD4 PPEF2 PPIH PPP3R1 PRKCH PRMT2 PROC PSG6 PTAFR PTEN PTGS2 PTPN12 PYY
RAD1 RAD51D RAG1 RALGDS RAP1B RC3H2 RENBP RFWD3 RHCE RHEB RMND5B RNF17 RNLS RNMT RPL7 RPLP0 RPS10 RPS18 RPS19 RPS20 RPS27 RPS3A RPS4X RRAGD S100A12
S1PR5 SAP130 SAP18 SART3 SCIN SCRN3 SCUBE3 SEC63 SEMA6C SERPINC1 SERPINI2 SH3GLB1 SLC17A2 SLC25A30 SLC6A11 SLC6A3 SMARCC2 SMC3 SMIM2 SNAP29 SOCS7 SPAM1 SPATA31F2P SPG21 SRI
SRPK2 SRY SSBP1 SSX7 ST3GAL6 STAC STAG2 STIL SYCP1 TAAR3P TACR3 TAS2R16 TBC1D10B TBX10 TFDP3 THRA TMCO6 TNFRSF14 TOR4A TP63 TPT1 TRIM15 TRIP11 TRMT2A TULP4
TUSC2 UGT2B4 URB1 USP29 USP49 VPS33B VPS54 WNT8B WRAP73 WRNIP1 XPNPEP1 ZFP2 ZKSCAN5 ZNF227 ZNF292 ZNF35 ZNF384 ZNF395 ZNF518A ZNF609 ZNF654 ZNF665 ZNF692 ZNF702P ZNF79

Down-regulated or lower (300):
TEX13B, TRPV4, OR10H2, PPP3CB, CTDSP1, TBL1Y, TEAD1, MOS, MED31, ZNF787, SARDH, SELP, MIS12, P2RY1, DNAJC22, FAM131B, LOC730227, LINC00574, HLA-DQA1, TRAM1, IFT122, SEMA4F, TNFRSF9, TMEM39B, SNAP91,
SYNGR3, SCGB1D2, CMA1, PI4K2A, CNTN2, CDC42EP2, FLRT3, ASAP3, ABHD17B, DST, MEIS1, PISD, NR5A1, HTR7P1, KRT8P12, UNC13A, SENP6, NUCB1, ERICH1, GLI2, RARRES2, ZIM2, UTY, TRAF3, KEL,
PCBD1, COX10, SDC1, GRM1, SAFB, NOS3, DYNC1LI1, DLG2, HOPX, OXSR1, NDOR1, JPH2, GMPS, VPS45, POLDIP3, LARGE1, PRND, CTCF, GFOD2, GFOD3P, RNF185, ZDHHC7, PCNX2, MUC8, VARS1,
TEDAR, SCAND2P, GPR31, SORBS2, NOS2, TSSK2, EBF2, BCKDHA, PHLDB1, SERP1, ANKRD34C, DRP2, TNNI3K, GFRA3, VWA7, IFNA6, THAP11, SPATA6L, NPY5R, RHPN1-AS1, CELF2, ZNF335, CDS1, FRMD4B, RHBDD3,
CLDN17, SPART, WDR77, TBC1D1, DDAH1, NIPAL3, GJA1, SLC22A13, PGLYRP4, CELSR3, TP53BP2, KANK2, PTBP1, COMMD9, MYL9, R3HDM1, WRAP53, PARVB, DKFZP434A062, MED16, PELP1, SLC38A1, AHCY, TBX6, SLC35B1,
SLC39A2, SLC8A1, HNF1B, ABHD11, EML1, CAVIN1, CLTCL1, KRR1, RCC1L, GPR21, GNA14, HCFC1, GGA2, LMNA, KLF15, LSM14B, PFKFB4, HUS1, KIF15, ART1, GABRA4, RAB11FIP3, C1QA, PRSS22, TUBA1A,
DRD2, KSR1, GAN, PCNX4, TMEM260, DVL3, CSF2, TMEM248, BABAM2, COG4, H3C8, MELTF, PAPOLB, GNRH2, ARNT, PHF24, FAM13A, SLC39A1, ATP2C2, HTR1A, ANXA7, LFNG, TXNDC15, TNFAIP3, TP53BP1,
PFAS, RFC2, BMPR2, ATF4, PRDM5, BORCS8, TAGLN, SLC22A14, MYF5, STXBP2, BICD1, STAT5B, LOC100128640, FXR2, PLEKHA8P1, GEMIN2, PPP4R3A, CAMK2G, AQP6, FBL, TMEM259, SEMA3B, NFYB, ST6GAL1, KCNC4,
CASP8, SPRED2, GRIP2, SLC25A22, PRX, SPRR2C, ACKR1, PIGV, LOC100129648, SYMPK, DPH2, CYB5A, ATP9B, GPS2, BIRC5, SLC25A36, VPS39, TIPRL, CTNNA3, LRRFIP2, TNK1, GPR45, DUOX1, SLC37A4, WDR59,
PRKAR1B, ARHGEF38, ACOXL, ZNF592, ASL, BMI1, ZZEF1, ACTL7A, GLT8D1, ATG13, CILP, NME1, CCDC87, ADAM19, PCSK6, AMIGO2, SMC4, PLXNA2, ZBTB7B, FBLN2, EPHB2, PITX3, MTNR1B, PEA15, ACSM3,
HLA-F-AS1, VPS53, EDC4, PADI1, PPT2, MAPK4, DOCK9, SUCLG1, TMED7, CLN6, NUAK1, YEATS2, HS3ST2, HAL, PTPN9, ZNF358, ARHGAP1, ELOVL1, RDH11, CDH15, BCL2L2, AMELY, FAM153A, PRR34, IARS2,
CNNM1, WASL, SQLE, NR3C1, YAP1, TSPAN9, POF1B, DCHS2, INPP5J, ST14, IL4, PLCB4, LRFN4, SERPINB10, PTPN2, ACADVL, PGM5, CRTC1, FGF23, DIO1, CDK3, CHMP1A, RASSF8, ITPR1, ATP6V0A1
